Organism: Homo sapiens
Source: Harmonizome dataset Tahoe Therapeutics Tahoe 100M Perturbation Atlas
Set type: drug perturbation
Association: gene-drug perturbation associations by differential expression of gene following drug perturbation
Measurement: gene expression by RNA-seq

Increased expression (100):
COL6A3 HSPA5 MYH9 HSP90B1 CALR AHNAK ENO1 SPARC KCNMA1 COL5A1 MYOF ANXA2 CALU POTEF PDIA4 SDC4 NPM1 PDIA6 LDHA FLNA CANX HDLBP FTH1 TXNIP ANXA1
LRRFIP1 FNIP1 COL11A1 GNAI3 B2M MARCHF6 CD44 ERRFI1 THRAP3 TIMP3 ITGA5 C1D LAMB1 ARB2A HUWE1 TENT5A TM9SF4 ARRDC3 COL1A2 RAB1A MTREX FAM13A SLC6A6 VPS13B PLOD2
ZCCHC7 SEC23A KIF16B HERPUD1 SRP54 SND1 OS9 NFE2L1 COL4A1 SBF2 MMAB SLC7A11 BNIP3L LOXL2 ANXA5 BNIP3 AHR EIF1 PLEC HNRNPU TPM3 SLC41A2 CTSB ARHGAP35 KMT2E
CNOT4 TTC3 PRELID2 CTNND1 SMURF1 PDCD4 P4HA1 USPL1 ZNF395 PPP1R15A MACF1 PJA2 MYO9A NRXN3 RND3 SEPTIN2 SERINC1 PICALM ANKRD36 MBD5 EEF1A1 BASP1 DSCAM PTN MYL6

Decreased expression (100):
MT2A, IGFBP3, SERPINE1, CXCL8, TRIO, AGAP1, TMEM158, RAI14, ZMYND8, CDH13, GLIS3, TPT1, HMGA2, AKAP12, ZNF292, TMSB10, TANC2, HLA-B, TGFBI, RICTOR, SMAD3, ASPH, ZC3HAV1, RPS6, RASAL2,
MAP4K4, FUS, MARCKS, COL6A1, RBM39, WSB1, TFPI, RBPJ, RPL31, NRP1, MRTFA, FMNL2, RPL35A, TAGLN2, TFPI2, ABCA1, SERPINE2, ARPC2, DDX17, ERC2, QKI, MT1X, RUNX1, TPM4, EXT1,
GPC6, DCBLD2, STC1, AP2B1, KDM5B, RAB7A, PHKB, RPS19, MED13L, TNFRSF10B, MAP4K5, PRKCA, CAV1, RPL34, PRRC1, MYLK, EFNA5, DTNA, CUL3, RPL36A, INHBA, SEPTIN7, NR3C1, FOSL1, ADAM9,
PFN1, RPL37, NAMPT, RPS29, ERO1A, JARID2, SUPT3H, RPL11, SRPK2, TRIM9, NT5E, PI3, SPRED2, AKAP10, RPL8, OSMR, BRAF, RPL17-C18orf32, RPL27A, BBX, PSD3, KCNH8, SEC31A, FBXO11, SNAPC3

Gene set: Binimetinib_SW 1088
Binimetinib perturbation in SW 1088 cell line (Tahoe Therapeutics)
